Organism: Homo sapiens
Source: Enrichr library LINCS L1000 Chem Pert
Set type: genes differentially expressed after treatment with a drug or compound
Resource: https://clue.io/

Up-regulated or higher (67):
- QPRT (quinolinate phosphoribosyltransferase)
- MVP (major vault protein)
- MSRB2 (methionine sulfoxide reductase B2)
- CXCR4 (C-X-C motif chemokine receptor 4)
- CYP4B1 (cytochrome P450 family 4 subfamily B member 1)
- FGFR3 (fibroblast growth factor receptor 3)
- RPS27L (ribosomal protein S27 like)
- STOM (stomatin)
- PEG10 (paternally expressed 10)
- MINDY1 (MINDY lysine 48 deubiquitinase 1)
- ANXA9 (annexin A9)
- DNPH1 (2'-deoxynucleoside 5'-phosphate N-hydrolase 1)
- DHCR24 (24-dehydrocholesterol reductase)
- CD163 (CD163 molecule)
- TMEM45A (transmembrane protein 45A)
- MGP (matrix Gla protein)
- SCGB1A1 (secretoglobin family 1A member 1)
- CP (ceruloplasmin)
- PDGFC (platelet derived growth factor C)
- SCCPDH (saccharopine dehydrogenase (putative))
- PRAF2 (PRA1 domain family member 2)
- CDH3 (cadherin 3)
- SUSD4 (sushi domain containing 4)
- IFI44L (interferon induced protein 44 like)
- PRSS21 (serine protease 21)
- HOOK2 (hook microtubule tethering protein 2)
- PTN (pleiotrophin)
- SLPI (secretory leukocyte peptidase inhibitor)
- HOXD1 (homeobox D1)
- LYPD1 (LY6/PLAUR domain containing 1)
- PLAGL1 (PLAG1 like zinc finger 1)
- PTGS1 (prostaglandin-endoperoxide synthase 1)
- BTG2 (BTG anti-proliferation factor 2)
- RPL36 (ribosomal protein L36)
- CRABP2 (cellular retinoic acid binding protein 2)
- RNASE1 (ribonuclease A family member 1, pancreatic)
- SLC26A2 (solute carrier family 26 member 2)
- PLAAT4 (phospholipase A and acyltransferase 4)
- ENOSF1 (enolase superfamily member 1)
- ADIRF (adipogenesis regulatory factor)
- BST2 (bone marrow stromal cell antigen 2)
- TRIM2 (tripartite motif containing 2)
- YME1L1 (YME1 like 1 ATPase)
- CSRP1 (cysteine and glycine rich protein 1)
- IGFBP2 (insulin like growth factor binding protein 2)
- SULT1A1 (sulfotransferase family 1A member 1)
- MEIS1 (Meis homeobox 1)
- CTSA (cathepsin A)
- CEACAM6 (CEA cell adhesion molecule 6)
- TSPAN12 (tetraspanin 12)
- BBOX1 (gamma-butyrobetaine hydroxylase 1)
- RGS1 (regulator of G protein signaling 1)
- UCP2 (uncoupling protein 2)
- NEFH (neurofilament heavy chain)
- LIMCH1 (LIM and calponin homology domains 1)
- PBX1 (PBX homeobox 1)
- HNMT (histamine N-methyltransferase)
- AHNAK2 (AHNAK nucleoprotein 2)
- MN1 (MN1 proto-oncogene, transcriptional regulator)
- CXADR (CXADR cell adhesion molecule)
- NUPR1 (nuclear protein 1, transcriptional regulator)
- CFB (complement factor B)
- DDAH2 (DDAH family member 2, ADMA-independent)
- ATF3 (activating transcription factor 3)
- TBC1D9 (TBC1 domain family member 9)
- DEPP1 (DEPP autophagy regulator 1)
- EFEMP1 (EGF-like fibulin extracellular matrix protein 1)

Down-regulated or lower (46):
CADM1 CALB1 CCND1 CDKN3 CEMIP2 COL6A2 CST1 CTSH DPT ENC1 ENPP2 FKBP11 FOSL1 GALNT14 GALNT3 GCH1 GRWD1 GULP1 HSPA8 HSPH1 IER3 INHBA KPNA2 LMO4 MICAL2
MME MOK ODC1 PLK2 PNP PPIF S100P SERPINA1 SLC39A14 SLC7A5 SLCO4A1 SMCO4 SMURF2 STC1 TAF9 TEX10 TNFRSF11B UBE2S VCAN VGLL4 VSNL1

Gene list: LJP009 A375 24H-GDC-0879-0.37
